# BF-41-MV83_0.01uM

Organism: Homo sapiens
Source: Harmonizome dataset NIBR DRUG-seq U2OS MoA Box Gene Expression Profiles
Set type: drug perturbation
Association: gene-drug perturbation associations by differential expression of gene following drug perturbation
Measurement: gene expression by RNA-seq

Dose=0.01uM, Edaravone (Novartis, 4021)

Increased expression (13):
- UQCR10 (ubiquinol-cytochrome c reductase, complex III subunit X)
- RPLP2 (ribosomal protein lateral stalk subunit P2)
- RPL35 (ribosomal protein L35)
- RPL18A (ribosomal protein L18a)
- C19orf33 (chromosome 19 open reading frame 33)
- NLRP4 (NLR family pyrin domain containing 4)
- CDC20 (cell division cycle 20)
- RPL37 (ribosomal protein L37)
- TBCB (tubulin folding cofactor B)
- PPDPF (pancreatic progenitor cell differentiation and proliferation factor)
- LGALS1 (galectin 1)
- FAHD2B (fumarylacetoacetate hydrolase domain containing 2B)
- RPS2 (ribosomal protein S2)

Decreased expression (4):
- KTN1 (kinectin 1)
- NDN (necdin, MAGE family member)
- CCNG1 (cyclin G1)
- POLR2B (RNA polymerase II subunit B)

Link: https://pubchem.ncbi.nlm.nih.gov/compound/4021
